Organism: Homo sapiens
Source: Harmonizome dataset Tahoe Therapeutics Tahoe 100M Perturbation Atlas
Set type: drug perturbation
Association: gene-drug perturbation associations by differential expression of gene following drug perturbation
Measurement: gene expression by RNA-seq

Increased expression (100):
FTH1 HSP90AA1 VIM TMSB10 IGF2 GAPDH PFN1 PABPC1 ERO1A P4HB CITED2 GPRC5A PPIA UBASH3B SLC38A2 RPL8 HDAC9 FLNB KCNQ5 MTHFD1L COPA MKLN1 BHLHE40 IGFBP4 POTEF
IGFBP3 LDHA UGCG PYGL RBM25 EGR1 FTL ERBIN CMIP SMURF2 HMGA1 RPL35A PRR16 THBS1 TAGLN2 MAP3K5 SRGAP1 SFTPA2 EEF2 MYADM FMNL2 RERE HNRNPC HMGA2 TPM4
LOC102724023 ARHGEF28 CYP1B1 SCD PAWR AK1 VDAC1 MCL1 LMNA JUN INPP4B SLC25A6 TBL1XR1 HLA-A RPS29 RRP12 FLNA HDGF CSNK1E RAB7A UPF2 KLF6 MYL12B PHLDA1 KPNB1
RPS14 RHOA KAT6B RBPJ DIP2B LOC112694756 PCBP2 TBC1D19 JUP FOSB PTPRJ UAP1 CCN2 BCL2L1 MITF HMGB1 NPEPPS IFITM3 KLF7 RPL36 PGK1 PPP3CA NHS MAML3 PCED1B

Decreased expression (100):
PDE4D, PM20D1, GRAMD1B, TM4SF1, ITGB1, TFPI2, RPS2, NPM1, AKAP12, ASPH, WWOX, ROBO2, KIF5B, NR4A2, TXNRD1, PLOD2, HSPA8, HNRNPA2B1, LANCL1, ZFAND3, RTN4, SEMA3C, UBR5, HNRNPU, FGB,
PTP4A1, IER3, EIF1, RBM39, ARID1B, HIVEP2, CYP24A1, YWHAZ, SAMD4A, TFPI, HNRNPH1, CFLAR, KTN1, PFDN2, CAMTA1, FNDC3B, MIS18BP1, AP2B1, ERRFI1, RPLP1, IMMP2L, BMP6, CLTC, EEF1A1, DSCAM,
NIPBL, NFE2L2, RPL19, RPS6, RPS12, VPS13B, SOD2, SMAD3, GOLT1B, CALM2, BZW1, MACF1, NCKAP1, USP34, EIF4A2, NAMPT, TNPO1, HNRNPA1, BIRC3, MNAT1, HNRNPA3, MGAT5, PAPOLA, ETS1, MARK3,
SPTBN1, BCLAF1, KANSL1L, EXOC6B, SQSTM1, ZSWIM6, GLS2, ACTR2, PNISR, MAP3K2, CCNY, TAF15, DENND4A, BRD2, ACTR3, SMYD3, RAD21, RECQL, NCEH1, CANX, MATR3, STC1, RICTOR, YBX3, CCL5

Gene set: Nimesulide_NCI-H2030
Nimesulide perturbation in NCI-H2030 cell line (Tahoe Therapeutics)
